PAC-1
Homo sapiens, Harmonizome dataset DeepCoverMOA Drug Mechanisms of Action

Link: https://pubchem.ncbi.nlm.nih.gov/compound/135421197
Set type: drug perturbation
Association: gene-small molecule associations by differential expression of gene following small molecule perturbation
Measurement: protein expression by mass spectrometry

High expression (99):
- RTN1 (reticulon 1)
- NRP1 (neuropilin 1)
- ANGPTL4 (angiopoietin like 4)
- PDK1 (pyruvate dehydrogenase kinase 1)
- PLOD2 (procollagen-lysine,2-oxoglutarate 5-dioxygenase 2)
- GGACT (gamma-glutamylamine cyclotransferase)
- KDM3A (lysine demethylase 3A)
- LAMB3 (laminin subunit beta 3)
- DAP (death associated protein)
- P4HA1 (prolyl 4-hydroxylase subunit alpha 1)
- COL12A1 (collagen type XII alpha 1 chain)
- JUN (Jun proto-oncogene, AP-1 transcription factor subunit)
- NDRG1 (N-myc downstream regulated 1)
- DOHH (deoxyhypusine hydroxylase)
- SERPINE1 (serpin family E member 1)
- FXN (frataxin)
- COQ5 (coenzyme Q5, methyltransferase)
- NLRC3 (NLR family CARD domain containing 3)
- LAMC2 (laminin subunit gamma 2)
- ALDOC (aldolase, fructose-bisphosphate C)
- GCSH (glycine cleavage system protein H)
- COL18A1 (collagen type XVIII alpha 1 chain)
- LMOD1 (leiomodin 1)
- VIM (vimentin)
- PFKFB4 (6-phosphofructo-2-kinase/fructose-2,6-biphosphatase 4)
- DLST (dihydrolipoamide S-succinyltransferase)
- TRIB3 (tribbles pseudokinase 3)
- TACSTD2 (tumor associated calcium signal transducer 2)
- HBA1 (hemoglobin subunit alpha 1)
- MXRA7 (matrix remodeling associated 7)
- JAG1 (jagged canonical Notch ligand 1)
- SLC2A1 (solute carrier family 2 member 1)
- PFKFB1 (6-phosphofructo-2-kinase/fructose-2,6-biphosphatase 1)
- ENO2 (enolase 2)
- GDF15 (growth differentiation factor 15)
- TSPAN3 (tetraspanin 3)
- SPAG17 (sperm associated antigen 17)
- CSRNP1 (cysteine and serine rich nuclear protein 1)
- LMAN1 (lectin, mannose binding 1)
- CPA4 (carboxypeptidase A4)
- MYH15 (myosin heavy chain 15)
- HK2 (hexokinase 2)
- DBI (diazepam binding inhibitor, acyl-CoA binding protein)
- DCBLD1 (discoidin, CUB and LCCL domain containing 1)
- STMN1 (stathmin 1)
- RPE (ribulose-5-phosphate-3-epimerase)
- NUCB2 (nucleobindin 2)
- SLC1A1 (solute carrier family 1 member 1)
- LDLR (low density lipoprotein receptor)
- TPM1 (tropomyosin 1)
- HIVEP3 (HIVEP zinc finger 3)
- PDCD4 (programmed cell death 4)
- PLAUR (plasminogen activator, urokinase receptor)
- MAFF (MAF bZIP transcription factor F)
- SIX5 (SIX homeobox 5)
- FOSL2 (FOS like 2, AP-1 transcription factor subunit)
- CD58 (CD58 molecule)
- PRG4 (proteoglycan 4)
- AGPAT4 (1-acylglycerol-3-phosphate O-acyltransferase 4)
- ERRFI1 (ERBB receptor feedback inhibitor 1)
- CNPY3 (canopy FGF signaling regulator 3)
- MFAP3L (microfibril associated protein 3 like)
- GBE1 (1,4-alpha-glucan branching enzyme 1)
- DEGS1 (delta 4-desaturase, sphingolipid 1)
- RARA (retinoic acid receptor alpha)
- LGALS1 (galectin 1)
- EFNB2 (ephrin B2)
- KDM4B (lysine demethylase 4B)
- SLC2A3 (solute carrier family 2 member 3)
- CCN2 (cellular communication network factor 2)
- NENF (neudesin neurotrophic factor)
- WWC2 (WW and C2 domain containing 2)
- PLAU (plasminogen activator, urokinase)
- CCN1 (cellular communication network factor 1)
- TMEM109 (transmembrane protein 109)
- SCARB2 (scavenger receptor class B member 2)
- PPP1R15A (protein phosphatase 1 regulatory subunit 15A)
- PLOD1 (procollagen-lysine,2-oxoglutarate 5-dioxygenase 1)
- COQ7 (coenzyme Q7, hydroxylase)
- WNT16 (Wnt family member 16)
- CHRD (chordin)
- PDK3 (pyruvate dehydrogenase kinase 3)
- PEX19 (peroxisomal biogenesis factor 19)
- NUCB1 (nucleobindin 1)
- HELB (DNA helicase B)
- MTG2 (mitochondrial ribosome associated GTPase 2)
- FOSB (FosB proto-oncogene, AP-1 transcription factor subunit)
- UPP1 (uridine phosphorylase 1)
- LRP1 (LDL receptor related protein 1)
- LGALS8 (galectin 8)
- DPYSL2 (dihydropyrimidinase like 2)
- AK4 (adenylate kinase 4)
- SDHAF4 (succinate dehydrogenase complex assembly factor 4)
- CCDC158 (coiled-coil domain containing 158)
- IREB2 (iron responsive element binding protein 2)
- ABLIM3 (actin binding LIM protein family member 3)
- NFATC2 (nuclear factor of activated T cells 2)
- FAM162A (family with sequence similarity 162 member A)
- GPI (glucose-6-phosphate isomerase)

Low expression (99):
KIAA0825 NTHL1 MUTYH LIAS FTH1 FECH ADCY10 MYH2 PSRC1 SDHB METTL17 LTAP1 PREX1 FDX1 FAT4 NDUFS1 POLD1 ODC1 NDUFA12 MIEF2 CCNF PRIM2 CDC25B RNF4 DDX11
NDUFS7 SLC25A38 RNF19A BCOR ELP3 CIAO3 POLR3F DUSP7 SLF1 DDX12P ZNF580 NDUFA7 POLE GIN1 ZRANB1 ZXDC PPAT RBIS PACSIN1 ZIC2 SYTL3 CDK5RAP1 CISD3 NMNAT3 PRELID1
ZNF354B ETFDH UCHL5 SERF2 NDUFS8 ENTPD7 POLD2 TBC1D31 CCND1 EVI5L MT2A MRPL16 MAK16 ARHGEF39 SDE2 RTL6 RTEL1 KMT2B ATF6B TYW2 DPH1 IGFBP6 NDUFV1 MRPS21 COA5
PRICKLE3 ZNF584 CCN3 ZUP1 POLR3G NDUFS4 CDK18 NDUFA2 SOCS7 ABTB3 SNX17 N4BP2L2 SOX4 CEP70 CCDC170 LRRC58 CISD1 RLIM MAGEF1 MKS1 ARID5B MARK2 MRPS18C GLT8D1
